# CPC006 HA1E 6H-BRD-K10705233-40.0

Organism: Homo sapiens
Source: Enrichr library LINCS L1000 Chem Pert
Set type: genes differentially expressed after treatment with a drug or compound
Resource: https://clue.io/

Up-regulated or higher (95):
- AAGAB (alpha and gamma adaptin binding protein)
- ABCA4 (ATP binding cassette subfamily A member 4)
- ABI2 (abl interactor 2)
- ACAA2 (acetyl-CoA acyltransferase 2)
- ACTL7A (actin like 7A)
- ADCY2 (adenylate cyclase 2)
- ADH5 (alcohol dehydrogenase 5 (class III), chi polypeptide)
- AMDHD2 (amidohydrolase domain containing 2)
- ANKRD12 (ankyrin repeat domain 12)
- APBA1 (amyloid beta precursor protein binding family A member 1)
- ASRGL1 (asparaginase and isoaspartyl peptidase 1)
- ATP6V0C (ATPase H+ transporting V0 subunit c)
- ATRX (ATRX chromatin remodeler)
- BBLN (bublin coiled coil protein)
- C2CD5 (C2 calcium dependent domain containing 5)
- C5 (complement C5)
- CA4 (carbonic anhydrase 4)
- CALU (calumenin)
- CBLL1 (Cbl proto-oncogene like 1)
- CCDC144A (coiled-coil domain containing 144A)
- CCL25 (C-C motif chemokine ligand 25)
- CD28 (CD28 molecule)
- CD81 (CD81 molecule)
- CDH3 (cadherin 3)
- CEP76 (centrosomal protein 76)
- CGGBP1 (CGG triplet repeat binding protein 1)
- CIZ1 (CDKN1A interacting zinc finger protein 1)
- CLCNKB (chloride voltage-gated channel Kb)
- CLTA (clathrin light chain A)
- CNTFR (ciliary neurotrophic factor receptor)
- COL1A1 (collagen type I alpha 1 chain)
- CPD (carboxypeptidase D)
- CTF1 (cardiotrophin 1)
- CYP2W1 (cytochrome P450 family 2 subfamily W member 1)
- DCAF10 (DDB1 and CUL4 associated factor 10)
- DEXI (Dexi homolog)
- DICER1 (dicer 1, ribonuclease III)
- DOCK6 (dedicator of cytokinesis 6)
- DRD2 (dopamine receptor D2)
- DYNC2LI1 (dynein cytoplasmic 2 light intermediate chain 1)
- EDA (ectodysplasin A)
- EIF3M (eukaryotic translation initiation factor 3 subunit M)
- EP300 (EP300 lysine acetyltransferase)
- EPS8L2 (EPS8 signaling adaptor L2)
- ERLIN1 (ER lipid raft associated 1)
- FBXO9 (F-box protein 9)
- FERRY3 (FERRY endosomal RAB5 effector complex subunit 3)
- GET1 (guided entry of tail-anchored proteins factor 1)
- GRID2 (glutamate ionotropic receptor delta type subunit 2)
- GYS1 (glycogen synthase 1)
- HDAC6 (histone deacetylase 6)
- HDC (histidine decarboxylase)
- HSD17B11 (hydroxysteroid 17-beta dehydrogenase 11)
- INVS (inversin)
- ITFG2 (integrin alpha FG-GAP repeat containing 2)
- JUN (Jun proto-oncogene, AP-1 transcription factor subunit)
- KDM4C (lysine demethylase 4C)
- KIAA0753 (KIAA0753)
- KRT4 (keratin 4)
- MAIP1 (matrix AAA peptidase interacting protein 1)
- MIER2 (MIER family member 2)
- MISP (mitotic spindle positioning)
- MNAT1 (MNAT1 component of CDK activating kinase)
- NOSIP (nitric oxide synthase interacting protein)
- NOTCH1 (notch receptor 1)
- NR0B1 (nuclear receptor subfamily 0 group B member 1)
- NR0B2 (nuclear receptor subfamily 0 group B member 2)
- NTRK2 (neurotrophic receptor tyrosine kinase 2)
- PAX4 (paired box 4)
- PDE4DIP (phosphodiesterase 4D interacting protein)
- PLCE1 (phospholipase C epsilon 1)
- PLP1 (proteolipid protein 1)
- PLS1 (plastin 1)
- PLSCR2 (phospholipid scramblase 2)
- PLVAP (plasmalemma vesicle associated protein)
- PLXDC1 (plexin domain containing 1)
- PODXL (podocalyxin like)
- POP5 (POP5 ribonuclease P/MRP subunit)
- PTK2B (protein tyrosine kinase 2 beta)
- RBM15B (RNA binding motif protein 15B)
- RENBP (renin binding protein)
- RFX1 (regulatory factor X1)
- RIMS2 (regulating synaptic membrane exocytosis 2)
- RNF34 (ring finger protein 34)
- SERPINB3 (serpin family B member 3)
- SLC29A1 (solute carrier family 29 member 1 (Augustine blood group))
- SLC30A10 (solute carrier family 30 member 10)
- SLC38A6 (solute carrier family 38 member 6)
- SMC1A (structural maintenance of chromosomes 1A)
- SNCA (synuclein alpha)
- SRPK3 (SRSF protein kinase 3)
- SSTR3 (somatostatin receptor 3)
- TNK2 (tyrosine kinase non receptor 2)
- TRIM13 (tripartite motif containing 13)
- VWA7 (von Willebrand factor A domain containing 7)

Down-regulated or lower (37):
- AADAC (arylacetamide deacetylase)
- ACAT2 (acetyl-CoA acetyltransferase 2)
- ADCK2 (aarF domain containing kinase 2)
- ADGRL4 (adhesion G protein-coupled receptor L4)
- AHCYL2 (adenosylhomocysteinase like 2)
- ANO10 (anoctamin 10)
- APPBP2 (amyloid beta precursor protein binding protein 2)
- ARID5B (AT-rich interaction domain 5B)
- C11orf71 (chromosome 11 open reading frame 71)
- C14orf93 (chromosome 14 open reading frame 93)
- CCDC59 (coiled-coil domain containing 59)
- CCL18 (C-C motif chemokine ligand 18)
- CDKN2D (cyclin dependent kinase inhibitor 2D)
- COX5A (cytochrome c oxidase subunit 5A)
- CYB5R2 (cytochrome b5 reductase 2)
- DKK3 (dickkopf Wnt signaling pathway inhibitor 3)
- EIF4E2 (eukaryotic translation initiation factor 4E family member 2)
- ELAVL4 (ELAV like RNA binding protein 4)
- EPB41L2 (erythrocyte membrane protein band 4.1 like 2)
- FGA (fibrinogen alpha chain)
- GABRG2 (gamma-aminobutyric acid type A receptor subunit gamma2)
- GOLGA1 (golgin A1)
- ITIH4 (inter-alpha-trypsin inhibitor heavy chain 4)
- ITPR1 (inositol 1,4,5-trisphosphate receptor type 1)
- LHCGR (luteinizing hormone/choriogonadotropin receptor)
- METTL16 (methyltransferase 16, RNA N6-adenosine)
- NPM1 (nucleophosmin 1)
- NPM3 (nucleophosmin/nucleoplasmin 3)
- NRG1 (neuregulin 1)
- POP4 (POP4 ribonuclease P/MRP subunit)
- PRCP (prolylcarboxypeptidase)
- PREPL (prolyl endopeptidase like)
- PTPN21 (protein tyrosine phosphatase non-receptor type 21)
- RGS2 (regulator of G protein signaling 2)
- TOMM70 (translocase of outer mitochondrial membrane 70)
- TSKU (tsukushi, small leucine rich proteoglycan)
- VPS26C (VPS26 endosomal protein sorting factor C)
